allergic contact dermatitis DOID-3042 human GSE6281 sample 925
Homo sapiens, Enrichr library Disease Perturbations from GEO

Study: GSE6281
Set type: genes differentially expressed in disease samples or models against controls
Resource: http://www.ncbi.nlm.nih.gov/geo/

Up-regulated or higher (243):
CNFN MLXIPL DNM1P41 VASP FAM161B DNASE1L2 PNMA8A HAS3 CELSR2 POU2F3 CYP1A1 LCN2 NOXA1 SNORA21 HMX1 SLC27A4 PI3 RUSC1-AS1 HRAS SPRR2B D2HGDH LRRC8E LOC100506395 IL36G SRSF6
CCR7 NBAT1 GPT2 LOC100505497 GJB2 ZSWIM9 SMG1P3 LOC100507375 SMG1P2 HPDL DIO3 CCDC137 TMEM91 HK2 CYP11B2 PRSS53 SLC43A2 OLAH SPRR1A LOC100288152 RSPH10B2 TNFRSF12A QSOX1 S100A7 GPAT2
KLK10 LOC100509961 MGC10814 CFB TCF15 LOC100130987 SLC29A4 PROC CELF3 LOC100510495 LY6D PTMAP5 NPIPB3 PCP4L1 COL7A1 SOX15 LAMB3 SOCS3 LOC100289641 ZNF205 SSC4D H3C8 APOC1 DAPK2 MALAT1
SLC7A5 LOC494150 ALYREF LCE3D TMEM38A CYP4F8 LOC100287808 PDZK1IP1 LOC100289333 ADCK5 CCZ1B LOC100506501 H2AC19 TAF15 CCL18 CCL20 HORMAD1 KRT17 REL ADGRE5 TOMM40 ZNF395 MT-ND6 EPHB4 POMZP3
NOD2 MIF4GD PLA2G7 A1BG-AS1 RPL27A RTN4RL1 ZP3 S100A9 PLA2G4F SOD2 LOC100505666 SLX4IP ULK3 CKMT1A MAP3K14 EHF HMGA1P4 COXFA4L2 PLA2G2A C6orf132 LOC100509558 DOP1B GPC1 ELANE MT1X
LY6G5B PNPLA3 LOC284837 TLCD3B A2ML1 PSAPL1 KRT16 EPHA2 SMG1P5 TRARG1 FAM107A RPL38 PIK3CD SURF6 CD8A GSTT1 LOC100190986 S100A8 PM20D1 ACOT2 SOX9 RGPD2 LOC149401 HMGCS1 INKA1
TMEM79 LOC100506606 LINGO1 EEF1D PTPRF NLRC5 CHI3L2 TRIM62 TXN ERAP2 GTF2H3 RPS11 LOC100272216 LOC100130429 CIDEA LGALS2 CLSTN3 SGPP2 RASGRP1 LRG1 TTTY14 ALKBH4 LTB4R LOC729218 TMEM151A
CYP4F22 ANGPTL4 TASL KLK6 H1-2 S100A14 SLC12A8 TENM2 ZMYND19 PRR4 FCGBP CIMAP1B SACK1C RHOV IER3 ZC3H12A SPRR2G CYB5R2 EGLN3 ARL17B SWSAP1 PLPP2 ALOX15B CDHR1 LTB4R2
NPIPB5 MMP9 MUC1 FOXD4L1 NDUFV3 LDB1 EFHD2 NFKBIZ CHKB-CPT1B KRT6C LYZ IRX4 SPRR1B UQCC3 SEMA3F IMPA2 PMS2P9 ALDH3A1 ZG16B FKSG49 DHCR7 FOXC1 FGFBP1 CERS4 NXPH4
H2BC10 SRL RIN1 LOC403323 DHRS1 TNNI2 RIPK4 NECTIN4 HS3ST6 TMEFF2 KRTAP8-1 LOC100508591 TNFRSF10C RASAL3 DUX4L7 SERPINB3 EMD HLA-DPB1

Down-regulated or lower (357):
LINC00960, LINC00597, LINC00520, VGLL3, FOS, POSTN, PSG7, FAP, SH2B3, LOC100505656, MMP12, PTX3, USP32P2, GLT8D2, CD55, CHST7, SLC17A7, ANGPTL1, KRT71, CTHRC1, TMSB15A, AKR1B10, AGPS, FKBP7, GCA,
HLA-DRB3, CRNKL1, PLBD2, TPSB2, ZSCAN26, ABCA6, MPDZ, COMP, SLC9A9, PLGLA, CRHBP, SIM1, CD302, LRRC49, TM4SF18, ASPA, OMA1, ARRDC3, CPE, F8, TCEAL9, AHR, GSTT2, PTPN20, C8orf48,
PAM, MAP1LC3C, AIDA, NNT-AS1, KRT85, FGF2, TOGARAM1, CCBE1, ZNG1F, HPGDS, IL37, KRT35, HMMR, GBP3, B3GALNT1, MLANA, MS4A4A, BAGE4, PPIC, LRRN1, INSIG2, GXYLT2, COL6A6, ZEB1, LOC389831,
CALCRL, CORIN, KLHL13, TIMP2, ATF1, APLNR, FAT4, AADAC, PDGFC, SRBD1, RGS22, TSPAN8, LVRN, SPAG1, SPA17, KLHL8, HBB, SOCS2, GIMAP2, PRKG2, BTC, CFL2, FGFBP2, EVI2A, SLC39A10,
PLN, TMEM200A, ESRG, GMFB, AGT, EVI2B, COL21A1, PLSCR4, IGSF10, CTSK, AGTR1, HYLS1, ZNF177, DEPDC7, THAP1, ADGRD1, LOC100505946, FMO4, C2orf42, COL14A1, TCEAL7, SPHAR, ATP8B4, DPP4, CENPK,
AKAP12, HLA-DQB1, OMD, HHATL, CD3E, CCM2L, RAB8B, DNAJB4, SLC38A6, ZNF521, SENP7, CNTN3, PRSS12, LOC100130476, MEIS3P1, SLC2A10, POC1B, TEKT4P2, UBLCP1, LYVE1, CLCA4, DPY19L3, LUM, ECM2, SGPP1,
QPCT, MGP, ANKRD46, HBA1, GASK1B, THAP10, LGR5, MAN1A1, TP53I3, SUGCT, SERPINB2, AKAP19, PRR9, CPED1, DDX60, BCHE, ZFPM2, TRPC1, SUSD5, LMTK3, TMEM183A, STAC, SACS, FAM3B, SGCB,
LOX, MCOLN3, CYS1, PLPP4, PCDH18, EEIG2, STEAP1, SNX16, GNA13, YTHDF3, SNORA71B, PRRG1, SHE, CDO1, PRTFDC1, ELMOD1, LOC101927027, MICU3, WASF1, MFAP5, MPEG1, E2F8, TRANK1, SCYL2, CH25H,
NELL2, FKTN, EPB41L3, EPDR1, PCDHB10, CLIC2, LRRK2, ZDHHC2, MMRN1, HOXD8, SWT1, MAFIP, SMOC2, RSPO3, IMPA1, LOC100287497, FPGT, CCN1, OGN, SERTM1, OLFML2B, AADACL2, PBK, ZNF232, CPXM1,
LIPC, KRT27, LOC100505478, MNS1, NEXN, ENPP4, EMCN, GLIS1, NECTIN3, ATG4C, CLIC6, GIN1, FBXO8, ENPP5, RFTN2, SMC2, SFRP2, ENPEP, STARD3NL, TLR1, LEPR, GALNT15, TMEM100, FHIT, SCG5,
DCPH1, LY96, KITLG, KCTD3, COLEC12, TAFA2, CCN4, VEGFC, DDR2, ZBTB41, ARMCX1, LRRC32, LRRCC1, PTGFR, IL33, KCNK2, MS4A2, SOCS5, EXTL2, PCOLCE2, SERINC1, C16orf89, MME, RGN, TRIM22,
ITGBL1, RTN1, CP, GORAB, LOC100132005, IL18, MAB21L3, HMCN1, CDH12, LYSMD3, TTK, TMEM14A, PTGDS, PCSK1N, PIP4P2, HOXC10, MCTP1, CDKN3, POF1B, TBC1D19, CARD6, KRT25, STMN2, ANKRD29, GBE1,
SLC25A32, LOC100507376, SLFN11, ACADL, GLRB, ANLN, FBLN7, SLITRK4, ZNF512, NCKAP5, LINC00294, SEC23A, TBC1D8B, GSTM5, NIPSNAP3A, HEATR5A, GPR34, ROBO2, DPH3, CPA3, RAB23, CPB1, CHRDL1, CKMT2, TXNDC16,
DKK1, DNM3OS, NAP1L3, TUBB4A, IRS1, SPIN4, TRAK2, KCNS3, LTF, SLC29A1, PRMT9, HS3ST2, LRRC2, MED21, EFCAB7, CHL1, PPBP, SERPINI1, P2RY13, BHMT2, DEMA1, C5, DLGAP5, PLGLB1, FPR3,
PDGFD, FGF7P3, SGCG, ZSCAN31, CYBRD1, FBXL2, PCDHB16
